# FCRL3

Organism: Homo sapiens
Source: Harmonizome dataset LINCS L1000 CMAP CRISPR Knockout Consensus Signatures
Set type: gene perturbation
Association: gene-gene associations by differential expression of gene A following perturbation of gene B
Measurement: gene expression by L1000 assay

Fc receptor-like 3. This gene encodes a member of the immunoglobulin receptor superfamily and is one of several Fc receptor-like glycoproteins clustered on the long arm of chromosome 1. The encoded protein contains immunoreceptor-tyrosine activation motifs and immunoreceptor-tyrosine inhibitory motifs in its cytoplasmic domain and may play a role in regulation of the immune system. Mutations in this gene have been associated with rheumatoid arthritis, autoimmune thyroid disease, and systemic lupus erythematosus. [provided by RefSeq, Jul 2008] (NCBI Entrez Gene Database, 115352)

Increased expression (250):
KRT23, ST6GAL1, GAS1, TXNDC9, ADD3, SRPX, ARID4A, BAMBI, AZGP1, DIPK1A, CCN2, SDC1, IDH2, ITM2C, ID4, MUC16, MATN2, SERPINB6, JCHAIN, AEBP1, NNMT, PTN, ACAT1, NCAM1, ANXA6,
ASPN, HTRA1, SMC1A, HMGB3, UTP14A, SCGB1D2, RPIA, DCXR, TUBA1A, IFITM2, GAMT, SPARC, TIMP3, TSPAN1, STK10, TMT1A, DCK, ASRGL1, ALDH4A1, GZMB, FASN, SLC5A6, SOSTDC1, LAMP5, CXCL12,
THBS2, DCN, COL9A3, IFITM1, RBM34, RTN2, PDGFRA, IMPDH2, CFB, PSRC1, HRAS, SHLD2, LYPD1, SCGB2A2, SEPTIN10, IGFBP2, MEIS1, CLDN3, SNX7, NT5E, SIVA1, EAF2, XIC, BBOX1, NR2F1,
ELN, SCGB2A1, AP2A2, SLC27A2, QPRT, MSLN, FAM107A, AHCY, RNH1, PROM1, PDZD2, TFDP1, VANGL1, NVL, GAS6, TRIM14, XPNPEP1, ESR1, RGS4, FAM3C, ACOX2, MELK, DDX1, SIGIRR, APOBEC3G,
HLA-DPA1, FABP1, GINS1, PRDX2, GPR161, CCNB2, UBR7, TAGLN, BPHL, NOTCH1, SYNE2, ITGA4, RPP40, LRRC15, COL3A1, DNASE1L3, NCAPD3, SCD, PRKACB, SERPINF1, SH3YL1, TRAPPC12, TIPRL, RNASEH2A, SLC2A4RG,
TACSTD2, ID1, PIMREG, AKAP7, PRPF6, VRK1, ENTPD6, LRRC17, DHCR24, CDH1, DPEP1, PECR, CFH, MSMB, RNF43, VTCN1, TEX30, SFRP4, LGALS1, SPON1, FST, GGH, CXCL14, DLGAP5, ALDH7A1,
HIP1, BIRC5, KIF14, EFNA1, ZW10, IFITM3, FBXO21, NPRL2, CDCA4, FANCG, VBP1, NDC80, KIF11, EMILIN1, NELL2, NEBL, JAG2, DDX10, BGN, KRT8, HCLS1, PPM1G, ENC1, TNFRSF17, SLC26A2,
PIN1, GTPBP8, TMEM204, GGCT, GPX7, PLG, TSPAN13, SORBS3, FBLN5, CIRBP, RRM2, CCNA2, HNRNPL, PSMD13, ZMIZ1, MNAT1, DEGS1, TNFSF13B, BAX, DLK1, ABAT, BMPR1A, SEMA5A, LMNB2, PAK1IP1,
CHODL, KRCC1, EPS8L1, MYH10, NUSAP1, ISLR, RLIG1, PUF60, SFRP1, SERPINA3, EPHB4, KCNQ2, ARL3, AMBP, AGXT, MINPP1, SOWAHC, NAP1L4, DACH1, VWA1, NSMCE4A, SEMA4C, RHOC, SMYD3, IRAK1,
EIF5A, PPP2R5C, ALB, MZB1, PODXL, FAM114A1, MTG1, FARP1, TSPAN4, MFAP2, PTGS2, CEP15, EIPR1, PAFAH1B3, PBX3, ALG5, STARD7, MKI67, SFTPC, RABIF, FLOT2, RAD51, PBX1, EIF2B4, PSMB9

Decreased expression (250):
BASP1, HSPB8, TCN1, CITED2, TFF1, TSC22D2, IL1RN, RELB, HK2, RNPS1, S100A12, GLRX, G0S2, MAP1LC3B, AGR2, ACSL1, SLC2A3, ACTB, STC2, ADAMTS5, STC1, GRN, SERPINB2, CD55, CEACAM6,
IRS2, MIR22HG, F13A1, FOSL2, AKR1B10, BEX3, RAB7A, SULT1C2, ITGAM, GRB7, GABARAPL1, HMOX1, MAN2A1, MET, TENT5A, CAV1, DDIT3, CXCL8, HSPA1A, SLC7A5, ALOX5, COL15A1, SPRR2B, BAG3, CRYAB,
GDE1, FGF13, DUSP5, CXCL5, MYBPC1, TPD52L1, CAV2, IKBKE, S100A9, CA2, TBL1X, BMP2, PLCB4, ARMCX3, GABRE, CST3, PLAUR, KRT17, BCL6, KRT16, SERPINA1, JMJD6, NEAT1, REG1A, CUX1,
ADM, S100P, APLP2, S100A11, SLC75A1, GALNT12, MAP4K4, CXCL10, OXSR1, RTN4, TCIM, TSPYL5, KDM5D, TNFAIP6, PTBP2, TIMM9, CTNNAL1, JUNB, IL32, CHGB, CHAC1, MAF, ATP2B1, RUFY2, EIF1AY,
S100A10, DMTF1, TNFAIP2, TOB2, BCL3, ATF3, KCNJ2, SERPINB5, PFKFB3, SNAPC1, CTSA, PCSK5, BRD4, MTF2, PKP1, ZNF281, SSX1, DNAJB6, PMAIP1, ARG2, AIM2, ATP1B3, HSPA4L, AK4, SLC7A11,
EPB41L3, GNG11, KLF4, APOBEC3A, MAFB, SV2B, PFN1, DUOX2, GCNT3, SIK1, ABCC3, FAM222B, DKK1, NPC1, MGAM, SPRR1B, PERP, YWHAB, VEGFC, SLC7A7, NR4A2, CCN3, WTAP, PLXND1, PLOD2,
CTSE, BTF3P11, IFI30, MNDA, SLC2A1, HSPB1, CYP26B1, GTF2H2B, SALL1, STAM, RBM47, WSB1, DUSP10, GJA1, ATG14, ATP6V0C, C5AR1, PHB1, ST18, IL1R2, STAG3, HSPH1, S100A8, TAF1D, PRDX1,
LCK, TRIB3, HSPA9, DNAJA3, ATP8A1, PNISR, ZNF654, GULP1, VEGFA, CD40, FBXW7, LY6D, HBEGF, CHI3L2, TFPI2, GALNT7, IL6, HSPA5, DGKD, NCOA3, ARL14, JARID2, BEX4, SPRR1A, S100A7,
LYST, CPM, GPATCH8, SDC2, CSTA, ATP1A2, MITF, FBXL5, KLK13, CPS1, GSPT1, TNFRSF10B, ANK2, FCN1, EDNRB, JMJD1C, CPD, NAMPT, SLC16A4, ITPR1, SLC25A36, KYNU, CSTB, TBX3, IL6ST,
MOCOS, FADS3, EZR, ACKR3, LRRFIP1, IFI44L, RCHY1, SH3BGRL3, ZFC3H1, PLBD1, EP300, EGR1, SOCS1, HOMER1, TPK1, MAPK6, MID1IP1, PDLIM4, OXA1L, RBPMS, ZEB2, MCM2, SLC25A46, CREM, NCSTN

Link: https://ncbi.nlm.nih.gov/gene/115352
